Gene list: I-CBP112
Species: Homo sapiens
Database: Enrichr library LINCS L1000 Chem Pert Consensus Sigs
Set type: genes differentially expressed after treatment with a drug or compound
Resource: https://maayanlab.cloud/sigcom-lincs/#/Download

Up-regulated or higher (248):
QKI, CNN3, RNF11, NME4, C7, HOXC10, TNIK, NOTCH3, EMP2, RNASE2, RFC4, CFD, CTSA, EFHD1, TSC22D2, PIK3CA, PIK3IP1, CCN2, CD79A, MEF2C, AZIN1, PTGDS, MGLL, ADH1B, KLF6,
STAT3, GPSM3, SDCBP, ALDH5A1, FAR2, IRX5, PASK, CCNE2, CALB1, BAD, TCTN2, TCTN1, CRISP3, AP2M1, FMO2, ECT2, PGGHG, NRGN, FTO, PIGB, MTMR11, MSH6, NEMP1, GATAD2A, APOBEC3B,
SIGIRR, IFI27, CHAC1, RAD51AP1, TBL1X, PLS3, TUBB2A, LIMCH1, TPM4, FAS, FADS2, TREM1, ABCA3, HOXB6, DUSP1, CASP2, NEDD9, SFTPB, DST, CYFIP2, NR1H2, CD163, FCN3, TFPI2, SLIT2,
PPM1A, RAD51C, TRAM1, GNG12, HOXC6, MOXD1, GPNMB, DUSP3, HAL, TBL1XR1, CEACAM6, ARID1A, TMPO, CSRP2, CUX1, TMEM106C, ITFG1, IKBKB, PLEK, GPR137B, SALL1, PRODH, HOPX, ABCA2, CENPU,
DCLK1, LXN, MYBL1, AKR7A3, GPM6A, NEBL, FGFR2, MFAP3L, ZFP36L1, NETO2, RRM1, TCIM, LIMD1, KRT19, NPDC1, CDC25B, FAXDC2, TBXA2R, CDK2, CLEC11A, PBX3, COL4A3, GNG11, NCOA1, IGFBP5,
CIT, DLX2, DEAF1, SAXO6, SFTPD, SMAD1, DAZAP2, LTBP1, HEY1, ANXA1, ENPEP, ANK2, IL7R, CADM1, BTK, SFTPC, MUC1, RNF130, CHN1, BLNK, MELK, CD44, TAGLN2, RUFY2, SFTPA2,
LPP, BCAS3, HSPA2, ZBTB20, TBX2, CIAO3, ADGRG6, GABARAPL1, PIK3C2B, RCN1, XPOT, SYNE1, PCDH9, ABCC5, ALDH1A2, STX2, NKX2-1, IFI44L, KRT7, CCP110, TMEM47, RBBP4, TOB1, GPATCH8, TPBG,
RBM34, FOXC1, MAZ, SRGN, ENO2, EFEMP1, HBB, METRN, PTPRD, GADD45B, PAX5, HOXB7, AP1S2, RNH1, TNFRSF1A, SLC16A4, ATF3, FXYD2, KMO, FMO3, VAMP1, PPBP, S100P, TRIM37, GBE1,
NVL, PF4, CTDSP2, ADGRF5, PRKDC, STOM, SLC4A1, ZNF331, IRF7, ANO3, SLC25A14, TFPI, ETNPPL, RUFY3, PGAP3, OLFM1, NR3C1, CD99, JUND, CD81, MXI1, WDTC1, IFITM1, CDH2, CHMP5,
GGH, PXMP2, CDK1, RAB5C, CSF1R, LPCAT1, HMGB3, LPIN2, ABCA8, GDE1, SLC39A8, DTL, SERPING1, POU2AF1, RRM2, TENT5C, GINS2, ASPH, PPDPF, RGS1, SYBU, PIP4K2A, DHTKD1

Down-regulated or lower (249):
ABAT, ABLIM1, ACSL3, ADD3, ADGRL2, ADO, AFP, AGT, AHSG, AKR1C1, AKR1C2, AKR1C3, ALB, ALDH3B2, ALOX15B, ALOX5AP, AMBP, ANGPT2, ANPEP, ANXA2, AOC1, APOA1, APOA2, APOB, APOC3,
APOH, ARG2, ATP11B, AZGP1, BEX1, BHLHE41, BTG2, C3, CALML3, CASP10, CD38, CDA, CDH1, CEACAM1, CFB, CFTR, CHI3L1, CHMP4A, CHN2, CKM, CLCA4, CLGN, CLU, CNOT4, COL11A1,
COL16A1, COL18A1, COL9A3, CRYBG1, CSTB, CTSV, CXADR, CXCL3, CYTL1, DEFB1, DLK1, DMAC2L, DNAJA3, DNAJC12, DNM1L, DSG3, EHF, ENC1, ENPP2, ESR1, F2RL1, FABP4, FABP5, FCGBP, FERMT1,
FGFR3, FLNB, FN1, FXYD3, FZD5, GABRP, GALNT12, GALNT3, GASK1B, GPX2, GREB1, GSPT2, GSTP1, HEATR1, HK2, HMGCS2, HNMT, HP, HSD17B2, HSPE1, IDH1, IFNAR1, IGFBP6, IGSF1, IL17RB,
IL1R2, IL1RAP, IL1RN, IMPDH2, IRS1, ITGAV, ITIH2, ITM2A, ITPA, JAG1, KCTD14, KHDRBS3, KIT, KLHL23, KLK10, KLK11, KLK2, KLK3, KLK5, KLK6, KLK7, KLK8, KRT14, KRT15, KRT16,
KRT17, KRT23, KRT5, KRT6A, KRT6B, LAMA3, LAMC1, LCN2, LRIG1, LTF, MAGEA12, MAGEA3, MAGEA4, MAGEA6, MAGED2, MAMLD1, MAOB, MAPKAPK3, MARCKS, MB, MGAT2, MGST2, MMP10, MMP2, MMP9,
MOK, MPZL2, MRPL20, MRPS16, MSMB, MT1E, MT1F, MT1G, MT1X, MUC16, MYBPC1, MYH2, NAT1, NFE2L2, NFE2L3, NKX3-1, NPTX2, NT5E, NXN, OLFM4, ORM1, OXA1L, PANK2, PAPSS1, PCNA,
PDGFC, PDLIM4, PDZK1, PEG3, PGF, PHLDA1, PI3, PKP2, PLA2G2A, PLK2, PODXL, PPL, PROM1, PRSS3, PSMB1, PYCARD, RBP1, RELB, RPRD1A, RPS6KA3, RRBP1, S100A14, S100A2, S100A7, S100A9,
SCG5, SCGB2A1, SERPINA1, SERPINA3, SERPINA5, SERPINB3, SERPINB5, SERPINE2, SFRP1, SLC39A14, SLPI, SMPX, SNAI2, SOD2, SOWAHC, SOX9, SPATS2L, SPRR1A, SPRR1B, SPRY4, SSPN, ST6GALNAC5, STAP2, STEAP1, SULT1C2,
SUSD4, SYNM, TEX10, TF, TFF1, TFF3, TGFA, TGM1, THAP11, TM4SF1, TNIP1, TRIM24, TRIM29, TRIM36, TSPAN8, TTN, TWIST1, TXNDC9, UFL1, VOPP1, VSNL1, WFDC2, ZBED2, ZNF189
